Set: BRD-K28453807_-666_MCF7_6.0_h_10.0_um
Species: Homo sapiens
Database: Harmonizome dataset LINCS L1000 CMAP Signatures of Differentially Expressed Genes for Small Molecules
Set type: small molecule perturbation
Association: gene-small molecule associations by differential expression of gene following small molecule perturbation
Measurement: gene expression by L1000 assay

Increased expression (61):
- AZGP1 (alpha-2-glycoprotein 1, zinc-binding)
- IGF2BP3 (insulin like growth factor 2 mRNA binding protein 3)
- TPD52 (tumor protein D52)
- SCGB1D2 (secretoglobin family 1D member 2)
- SNX7 (sorting nexin 7)
- CPA3 (carboxypeptidase A3)
- DPYD (dihydropyrimidine dehydrogenase)
- ANXA4 (annexin A4)
- IL17RB (interleukin 17 receptor B)
- RGS1 (regulator of G protein signaling 1)
- PCK1 (phosphoenolpyruvate carboxykinase 1)
- CD24 (CD24 molecule)
- PDZK1IP1 (PDZK1 interacting protein 1)
- GJA1 (gap junction protein alpha 1)
- ARL4C (ARF like GTPase 4C)
- EZR (ezrin)
- MAN1A1 (mannosidase alpha class 1A member 1)
- XIST (X inactive specific transcript)
- PPP1R3C (protein phosphatase 1 regulatory subunit 3C)
- FGFR3 (fibroblast growth factor receptor 3)
- ZIC1 (Zic family zinc finger 1)
- TCF4 (transcription factor 4)
- COL1A2 (collagen type I alpha 2 chain)
- MXRA5 (matrix remodeling associated 5)
- CRIP2 (cysteine rich protein 2)
- KRT23 (keratin 23)
- ROBO1 (roundabout guidance receptor 1)
- TRDV3 (T cell receptor delta variable 3)
- CXCR4 (C-X-C motif chemokine receptor 4)
- SCGB2A1 (secretoglobin family 2A member 1)
- SAMSN1 (SAM domain, SH3 domain and nuclear localization signals 1)
- RASGRP1 (RAS guanyl releasing protein 1)
- PDLIM3 (PDZ and LIM domain 3)
- LPAR6 (lysophosphatidic acid receptor 6)
- 1060P11.3
- MMP9 (matrix metallopeptidase 9)
- MTSS1 (MTSS I-BAR domain containing 1)
- SDC2 (syndecan 2)
- CASP3 (caspase 3)
- RNASE1 (ribonuclease A family member 1, pancreatic)
- CD44 (CD44 molecule (IN blood group))
- WT1 (WT1 transcription factor)
- CLC (Charcot-Leyden crystal galectin)
- TOX (thymocyte selection associated high mobility group box)
- PLIN2 (perilipin 2)
- SST (somatostatin)
- MYBL1 (MYB proto-oncogene like 1)
- CD9 (CD9 molecule)
- CKLF (chemokine like factor)
- VEGFA (vascular endothelial growth factor A)
- EVI2A (ecotropic viral integration site 2A)
- GUCY1A1 (guanylate cyclase 1 soluble subunit alpha 1)
- PEG10 (paternally expressed 10)
- SPON2 (spondin 2)
- CRISP3 (cysteine rich secretory protein 3)
- YWHAE (tyrosine 3-monooxygenase/tryptophan 5-monooxygenase activation protein epsilon)
- SULF1 (sulfatase 1)
- ALDOB (aldolase, fructose-bisphosphate B)
- ALOX5AP (arachidonate 5-lipoxygenase activating protein)
- IFNAR1 (interferon alpha and beta receptor subunit 1)
- GPNMB (glycoprotein nmb)

Decreased expression (45):
- ADI1 (acireductone dioxygenase 1)
- AGR2 (anterior gradient 2, protein disulphide isomerase family member)
- ALCAM (activated leukocyte cell adhesion molecule)
- ALDH1A2 (aldehyde dehydrogenase 1 family member A2)
- APOD (apolipoprotein D)
- ASCL1 (achaete-scute family bHLH transcription factor 1)
- C2CD2 (C2 calcium dependent domain containing 2)
- CEACAM5 (CEA cell adhesion molecule 5)
- CST3 (cystatin C)
- CSTA (cystatin A)
- CXCL5 (C-X-C motif chemokine ligand 5)
- CXCL8 (C-X-C motif chemokine ligand 8)
- CYP1B1 (cytochrome P450 family 1 subfamily B member 1)
- DHRS2 (dehydrogenase/reductase 2)
- EBP (EBP cholestenol delta-isomerase)
- FAM13A (family with sequence similarity 13 member A)
- GALNT12 (polypeptide N-acetylgalactosaminyltransferase 12)
- GDF15 (growth differentiation factor 15)
- GMDS (GDP-mannose 4,6-dehydratase)
- GPRC5A (G protein-coupled receptor class C group 5 member A)
- GRN (granulin precursor)
- LGALS3BP (galectin 3 binding protein)
- LIG1 (DNA ligase 1)
- LTBP3 (latent transforming growth factor beta binding protein 3)
- MCOLN1 (mucolipin TRP cation channel 1)
- NPY1R (neuropeptide Y receptor Y1)
- NR2F2 (nuclear receptor subfamily 2 group F member 2)
- OXTR (oxytocin receptor)
- PTGES (prostaglandin E synthase)
- SERPINA3 (serpin family A member 3)
- SIDT2 (SID1 transmembrane family member 2)
- SLC19A2 (solute carrier family 19 member 2)
- SLC25A36 (solute carrier family 25 member 36)
- SLC27A2 (solute carrier family 27 member 2)
- SOX4 (SRY-box transcription factor 4)
- SPARC (secreted protein acidic and cysteine rich)
- SPTAN1 (spectrin alpha, non-erythrocytic 1)
- SRPX (sushi repeat containing protein X-linked)
- TCN1 (transcobalamin 1)
- TFF1 (trefoil factor 1)
- TFF3 (trefoil factor 3)
- TGFBR2 (transforming growth factor beta receptor 2)
- TNC (tenascin C)
- TSPAN8 (tetraspanin 8)
- VCAN (versican)
